Organism: Rattus norvegicus
Source: Enrichr library DrugMatrix
Set type: genes differentially expressed in rat or human cells and tissues after a compound
Resource: https://ntp.niehs.nih.gov/drugmatrix/

Up-regulated or higher (306):
Mrpl43, Cs, Ankmy2, Cidea, Ier2, Sod2, Ppif, Fmc1, Osbpl9, Psme2, Gpbp1, Maf1, Sh3bgr, Get4, Dsp, Ece1, Cpt1b, Rbm39, Cd63, Mtx2, Mrpl41, Dst, Rapgef5, Hprt1, Sdhd,
Tmem38a, Ubl3, Zfand6, Btbd1, Apoo, Ube2b, Mcrip2, Gpm6a, Napa, Cops9, Junb, Rheb, Ctsf, Cycs, Clk4, Sult1a1, Hspe1, C13h1orf115, Col4a5, Tubb4b, Sumo3, Akt1, Rab11a, Churc1, Zfp330,
Bzw1, Rnf114, Mpnd, Id1, Cdkn1a, Ndufa10l1, Atad1, Eci3, Tmt1a, Dstn, Rfx7, Ybx3, Sorbs2, Tmem65, Clpx, Ccdc141, Nnt, Dock9, Cyp4b1, Atp5pb, Timp4, Schip1, Ccni, Atp5mc1, Mccc1,
Ak3, Itm2c, Pnrc1, Mlip, Rd3l, Arl1, Atp5mc3, Slc25a4, Inpp5a, Rps11, Secisbp2l, Ndufa5, Adi1, Cox8b, Sptbn1, Gpcpd1, Depp1, Id3, Adora3, Fh, Tfam, Tspan12, Cisd1, Timm17a, Npm1,
Rrad, LOC120101643, Atp5po, Tmod1, Tnni3, Srgn, Ccnt2, Afg3l2, Ivns1abp, Ptpn11, Pnpla2, Glod5, Echs1, Cd48, Zeb1, Ccl5, Rpl23, Acox1, Pan3, Wbp1l, RGD1564906, S100a9, Tmed7, Tubb5, Ramp2,
Timm10, Dcn, Ltbp4, Dusp7, Cggbp1, Rpl39, Tmem82, Trim63, Hacd2, Fundc1, Efnb3, Psmc1, RT1-DMb, Lamtor2, LOC690109, Dhrs7c, Gdi2, Akr1b1, Prodh1, Pgam1, Tle5, Sgcb, Gpr21, Acadl, Rere,
Doc2g, Nfe2l2, Zfp36, Fzd5, Mrpl16, Mcee, Ppp2ca, Psma1, Tob2, Abra, Ankrd46, Stmn1, Tspan8, Hspb6, Mrps31, Tmem80, Wdr83os, Slc25a20, Cd74, Dusp2, Cdc50a, Srsf5, Gda, Fos, Idh3g,
Plekhf1, Bckdhb, Sorbs1, Use1, Ckm, Rps19, Tspan3, Sypl1, Agrn, Ppp1r3c, Selenow, Bcas2, Acadm, Coq10a, Rhot1, Tmem126a, Nedd4, Pccb, Plat, Mrpl18, Pnp, Mavs, Btg2, Psma6, Nudt7,
Psmd6, Ldb3, Emc10, Vegfa, Dlg1, Calm3, Glul, Mrpl15, Hibadh, Ube2j2, Rps15, Sub1, Tns1, Cox7b, Rpp14, Trappc13, Efr3a, Sdhb, Fkbp1a, Cep85, Nrep, Tmem134, Plk2, Hmgn3, Sesn1,
Zfx, Dennd5a, Cd36, Micos10, Rps20, Psmd2, Cxxc5, Clcn1, Tardbp, Scn7a, Ppm1b, Ibsp, Slc38a2, Faap24, Vdac2, Tpm4, Popdc2, C1h11orf58, RT1-Da, Rack1, Acsl1, Bud31, Polr2g, Lrpprc, Egln1,
Vdac3, Rab11b, Fth1, Snrnp27, Decr1, Ednra, Jam2, Zfp36l1, Cyb5b, Gja1, Cebpd, Klf4, Psma2, Slc16a1, Htra3, Ccdc47, Swi5, Rpl10, Nrbp2, Nsmaf, Acaa2, Herpud1, Hmga2, Mrpl28, Marchf6,
Ciapin1, Hhatl, Mrpl54, Auh, Tfrc, Cox5a, Tagln2, Ppp1cb, Tmed2, Kgd4, Acta1, Cdc42, C1qbp, Cox7a2l, Plpbp, Anp32e, Scp2, Lage3, Mfn2, Tcp11l2, Alas2, Pfkm, Fitm1, Abhd18, Plcg1,
Ankrd13c, Arl2bp, Cav1, Mpc1, Zdhhc4, Dnaja2

Down-regulated or lower (294):
Abi1, Acadvl, Acot13, Adamts1, Ahdc1, Aifm1, Akr1a1, Akt2, Alas1, Aldh3a2, Alpk3, Amfr, Anapc5, Apoe, Araf, Arf4, Arf5, Arl6ip5, Asic3, Atf3, Atp1b1, Atp5f1a, Atp5f1c, Atp5mf, Baat,
Babam2, Bag1, Bag3, Bag6, Banf1, Bckdk, Bhlhe41, Bri3, Bsg, Bzw2, C1h11orf98, Canx, Casq2, Cav3, Cbx6, Ccl2, Ccn2, Ccng1, Cct2, Cdc5l, Cdv3l1, Chchd3, Chpt1, Chst10, Cisd2,
Cisd3, Clu, Cnot8, Coa5, Col4a1, Col5a3, Col6a1, Col6a3, Cox17, Cox6a2, Crat, Csrp3, Ctbp1, Ctdsp1, Ctsd, Cuta, Dennd2b, Dhdds, Dkk3, Dlat, Dlc1, Dnajc15, Dpp7, Dram2, Dusp11,
Eef2, Egln3, Ehd4, Eif3h, Eln, Emc2, Etfb, Ets1, Fam111a, Fbxw5, Fhl2, Flna, Folr1, G0s2, Gadd45a, Gadd45gip1, Ghdc, Git1, Gnb1, Gpc1, Gpx3, Guk1, Hdgfl2, Hltf, Hmgb1,
Hnrnpa1, Hnrnpk, Hspa5, Hspa8, Hspb7, Hspb8, Ifrd1, Inha, Iqsec2, Irf7, Irf9, Itga7, Itgb1bp2, Ivd, Jtb, Kars1, Kcna2, Kdelr1, Kiaa1191, Klc1, Klf9, Klhl41, Kmt2b, Lama4, Lamp1,
Lamtor1, Ldaf1, Ldhal1, Ldhb, Lgals1, Lgals3bp, Lmcd1, Lmod2, LOC685548, LOC686139, Loxl1, Luc7l2, Lum, Lypla1, Macrod1, Mag, Man1c1, Manf, Map2k5, Mapk8ip1, Mbd3, Mdh2, Memo1, Mlycd, Mrfap1,
Mrpl17, Mrpl9, Mrps16, Mrps5, Myadm, Mybpc3, Myh9, Myl3, Mylk3, Ndrg4, Ndufb10, Ndufb5, Ndufb7, Ndufb8, Ndufs2, Ndufs6, Ndufs7, Ndufv2, Nit1, Nlgn2, Nme2, Nomo1, Nop10, Nptxr, Nr0b2,
Ntmt1, Nudt4, Pabir1, Pacsin3, Palm2akap2, Pcca, Pcolce, Pcsk7, Pdk4, Pdlim1, Pdlim3, Pdlim4, Pdp1, Penk, Perp, Pfdn1, Pfdn5, Pgap6, Pgk1, Phospho1, Pitpnb, Pkdcc, Pkp2, Plaa, Plaat3,
Plec, Pln, Plpp7, Pmp22, Pmpca, Pola2, Ppa1, Ppfibp1, Ppp1r14c, Ppp2cb, Prph, Psenen, Psmb7, Psmd4, Psme1, Ptpa, Pts, Puf60, Qki, Rab6a, Rad23b, Ran, Rangrf, Rec114, Rhoa,
Rnf10, Rnf7, Rnps1, Rpl12, Rpl29, Rpl32, Rpl35a, Rpl6, Rps17, Rps3a, Rps5, Rps6, Rps7-ps20, Rps8, Rsl1d1, Scn1b, Sec11a, Serping1, Sert1, Sgta, Shank3, Shmt2, Sirt5, Slc4a3, Slc6a8,
Smad5, Smyd2, Snw1, Sparc, Sparcl1, Spop, Srp68, Srsf11, Tacr1, Taldo1, Tarbp2, Tcea3, Tcf4, Tcp1, Tgm2, Tln1, Tm9sf2, Tmem11, Tmem256, Tnfrsf12a, Tnfsf12, Tpm1, Tpm2, Tppp3, Tpsb2,
Tpt1, Trak2, Trim72, Tsc22d1, Tuba1b, Txnip, Ubqln1, Ubqln4, Uck1, Ugp2, Uqcc2, Uqcrh, Vegfb, Vim, Wipf1, Wsb2, Xirp1, Ybx1, Ywhah

Set: BW-723C86-10 mg/kg in Saline-Rat-Heart-5d
